Gene set: CPC014 SKB 24H-BRD-K39944607-10.0
Species: Homo sapiens
Database: Enrichr library LINCS L1000 Chem Pert
Set type: genes differentially expressed after treatment with a drug or compound
Resource: https://clue.io/

Up-regulated or higher (108):
ADAMTS8, AGER, AGO2, AGRN, ALDH3A2, ANK2, APAF1, ARAP2, ARG2, ASCL1, ASMT, ATOSB, ATP2A3, ATP5F1D, ATP5MJ, B3GNT3, BAZ2A, BBIP1, C6orf62, CALHM2, CBFA2T2, CCDC15, CCND2, CD68, CHD3,
CHRNB1, CLCNKB, CTRB2, CYP2R1, DCAF11, DICER1, DIPK2B, DKK3, DPT, DPYSL4, DSP, DTNB, ELK4, EMX1, FERMT2, GNG5, GOLPH3, GPRASP3, GYG2, HSPG2, HUNK, IFT20, IGSF3, IL12A, IPO7,
IQCH, ITCH, ITGA2B, ITGB5, ITIH4, KAZN, KCNA10, KCNA2, KCND3, KERA, KIF17, KLK13, KRAS, KRT31, KRT5, KRTAP2-4, LHCGR, LHFPL6, LILRB3, LMX1B, LRP3, LRRC41, MEIS3P1, MPP3, MT1G,
MTCL1, MYO1F, NBR1, NCR3, NFIB, NOX4, NPAS2, NPR2, NPY6RP, NR0B1, NRG1, OLFML2B, PNMA2, PPAN, PPID, PPP1R12B, PRAME, PUS7L, RETSAT, SEPTIN6, SHTN1, SNRPD3, SPAG1, TGFB1, TGM2,
TNFAIP8, TSR3, UBOX5, WASHC4, WSB1, WWC2, YRDC, ZNF132

Down-regulated or lower (117):
- CDV3 (CDV3 homolog)
- CRYGA (crystallin gamma A)
- DENR (density regulated re-initiation and release factor)
- ARPP19 (cAMP regulated phosphoprotein 19)
- COG2 (component of oligomeric golgi complex 2)
- APOC4 (apolipoprotein C4)
- PLA2G15 (phospholipase A2 group XV)
- ARHGAP28 (Rho GTPase activating protein 28)
- FCAR (Fc alpha receptor)
- EGFR (epidermal growth factor receptor)
- AKR1C1 (aldo-keto reductase family 1 member C1)
- CASKIN2 (CASK interacting protein 2)
- RETREG2 (reticulophagy regulator family member 2)
- PSMD2 (proteasome 26S subunit ubiquitin receptor, non-ATPase 2)
- ATXN7L1 (ataxin 7 like 1)
- CD47 (CD47 molecule)
- EP300 (EP300 lysine acetyltransferase)
- ZNF586 (zinc finger protein 586)
- CADM3 (cell adhesion molecule 3)
- LCOR (ligand dependent nuclear receptor corepressor)
- RBM15B (RNA binding motif protein 15B)
- CHM (CHM Rab escort protein)
- APOC1 (apolipoprotein C1)
- SHB (SH2 domain containing adaptor protein B)
- NUP62 (nucleoporin 62)
- CDH6 (cadherin 6)
- TRIM13 (tripartite motif containing 13)
- CCHCR1 (coiled-coil alpha-helical rod protein 1)
- CBS (cystathionine beta-synthase)
- RNMT (RNA guanine-7 methyltransferase)
- ATXN3L (ataxin 3 like)
- DDX19A (DEAD-box helicase 19A)
- RAB11B (RAB11B, member RAS oncogene family)
- TCERG1 (transcription elongation regulator 1)
- CHIC2 (cysteine rich hydrophobic domain 2)
- ABCA2 (ATP binding cassette subfamily A member 2)
- NPHS2 (NPHS2 stomatin family member, podocin)
- PLXNA1 (plexin A1)
- IL4R (interleukin 4 receptor)
- CD81 (CD81 molecule)
- PARP1 (poly(ADP-ribose) polymerase 1)
- KIAA0753 (KIAA0753)
- CLINT1 (clathrin interactor 1)
- PLS1 (plastin 1)
- CLN3 (CLN3 lysosomal/endosomal transmembrane protein, battenin)
- CEACAM5 (CEA cell adhesion molecule 5)
- TPD52L2 (TPD52 like 2)
- HFE (homeostatic iron regulator)
- TNFRSF21 (TNF receptor superfamily member 21)
- SQOR (sulfide quinone oxidoreductase)
- CSTF2T (cleavage stimulation factor subunit 2 tau variant)
- COIL (coilin)
- FOXO4 (forkhead box O4)
- CA12 (carbonic anhydrase 12)
- CSHL1 (chorionic somatomammotropin hormone like 1)
- RECK (reversion inducing cysteine rich protein with kazal motifs)
- APEH (acylaminoacyl-peptide hydrolase)
- DCTN2 (dynactin subunit 2)
- TCF3 (transcription factor 3)
- BRCA2 (BRCA2 DNA repair associated)
- CTNND1 (catenin delta 1)
- CRYGC (crystallin gamma C)
- CD7 (CD7 molecule)
- HSD17B11 (hydroxysteroid 17-beta dehydrogenase 11)
- EML3 (EMAP like 3)
- BCR (BCR activator of RhoGEF and GTPase)
- COASY (Coenzyme A synthase)
- TLE1 (TLE family member 1, transcriptional corepressor)
- FBXO11 (F-box protein 11)
- STAT3 (signal transducer and activator of transcription 3)
- AURKA (aurora kinase A)
- GDPD5 (glycerophosphodiester phosphodiesterase domain containing 5)
- NUCB2 (nucleobindin 2)
- CRYZ (crystallin zeta)
- GNPDA1 (glucosamine-6-phosphate deaminase 1)
- RRP8 (ribosomal RNA processing 8)
- DYNC2LI1 (dynein cytoplasmic 2 light intermediate chain 1)
- CHPF2 (chondroitin polymerizing factor 2)
- EDA (ectodysplasin A)
- AP3S2 (adaptor related protein complex 3 subunit sigma 2)
- ADH5 (alcohol dehydrogenase 5 (class III), chi polypeptide)
- AGAP2 (ArfGAP with GTPase domain, ankyrin repeat and PH domain 2)
- CRYGB (crystallin gamma B)
- IDUA (alpha-L-iduronidase)
- H2BC8 (H2B clustered histone 8)
- HAS1 (hyaluronan synthase 1)
- GLP2R (glucagon like peptide 2 receptor)
- SLC38A6 (solute carrier family 38 member 6)
- TBXA2R (thromboxane A2 receptor)
- PLK1 (polo like kinase 1)
- CADM1 (cell adhesion molecule 1)
- DUSP3 (dual specificity phosphatase 3)
- CENPC (centromere protein C)
- ITPR2 (inositol 1,4,5-trisphosphate receptor type 2)
- HSPH1 (heat shock protein family H (Hsp110) member 1)
- C2CD2L (C2CD2 like)
- NOP14-AS1 (NOP14 antisense RNA 1)
- ALDH1L1 (aldehyde dehydrogenase 1 family member L1)
- MAPKAPK2 (MAPK activated protein kinase 2)
- MISP (mitotic spindle positioning)
- ANKRD12 (ankyrin repeat domain 12)
- GRB10 (growth factor receptor bound protein 10)
- MPC1 (mitochondrial pyruvate carrier 1)
- ASGR2 (asialoglycoprotein receptor 2)
- CYLD (CYLD lysine 63 deubiquitinase)
- CDK9 (cyclin dependent kinase 9)
- DHRS12 (dehydrogenase/reductase 12)
- TUBB6 (tubulin beta 6 class V)
- MELK (maternal embryonic leucine zipper kinase)
- SGCB (sarcoglycan beta)
- ADM (adrenomedullin)
- DHX29 (DExH-box helicase 29)
- CHMP6 (charged multivesicular body protein 6)
- KRT10 (keratin 10)
- GMFB (glia maturation factor beta)
- SLC35F6 (solute carrier family 35 member F6)
- KLHL21 (kelch like family member 21)
